Organism: Homo sapiens
Source: Harmonizome dataset Tahoe Therapeutics Tahoe 100M Perturbation Atlas
Set type: drug perturbation
Association: gene-drug perturbation associations by differential expression of gene following drug perturbation
Measurement: gene expression by RNA-seq

Increased expression (100):
TENM3, PTMA, CRISPLD1, ALDH1A1, ERBB4, NPM1, KDM3A, MGAT4C, EGLN1, MED13L, DST, SYT1, MDM2, ROBO2, CXADR, ZBTB20, OXR1, XPO1, HNRNPH1, HNRNPA2B1, ZNF292, FTL, CDK6, HNRNPU, NEK7,
SNCA, CNRIP1, EEF1A1, RPS8, P4HA1, RBM39, PUM2, CALM2, HSP90B1, BCAS3, EPHA6, KIF5B, CPOX, EPHA5, CCSER1, FSTL5, PDK4, SPTBN1, RPS27A, ELF2, OGA, PNISR, ARHGAP12, SMYD3, CDK19,
ANKRD36, KLHL24, PRKCI, MATR3, RPL19, EIF3A, PDGFC, TBC1D5, PIK3CA, FXR1, MPG, BRWD3, ARRDC3, ANXA1, AXIN2, RPS19, SETD5, NAMPT, RPL26, GASK1B, RPS12, EIF4B, TNPO1, ROBO1, PRR16,
RPS6, ZNF217, PHF21A, RPS2, TAF15, ATRX, NR5A2, TXNRD1, THOC1, DNAJC13, NCOA1, NRG1, HSP90AB1, ARL6IP1, RPS3, RPL37A, EPRS1, MLLT10, YEATS2, CALR, HSPB1, VCL, THSD7A, HDAC9, AHNAK

Decreased expression (100):
- VIM (vimentin)
- PCDH7 (protocadherin 7)
- HMGA2 (high mobility group AT-hook 2)
- EGR1 (early growth response 1)
- CCN2 (cellular communication network factor 2)
- DCBLD2 (discoidin, CUB and LCCL domain containing 2)
- SERPINB2 (serpin family B member 2)
- RAB7A (RAB7A, member RAS oncogene family)
- PHLDA1 (pleckstrin homology like domain family A member 1)
- SMURF2 (SMAD specific E3 ubiquitin protein ligase 2)
- AREG (amphiregulin)
- SCD (stearoyl-CoA desaturase)
- GAPDH (glyceraldehyde-3-phosphate dehydrogenase)
- BIRC3 (baculoviral IAP repeat containing 3)
- UAP1 (UDP-N-acetylglucosamine pyrophosphorylase 1)
- ASPH (aspartate beta-hydroxylase)
- ACTG1 (actin gamma 1)
- NHSL1 (NHS like 1)
- SEMA3A (semaphorin 3A)
- MARCHF4 (membrane associated ring-CH-type finger 4)
- JMJD1C (jumonji domain containing 1C)
- POTEF (POTE ankyrin domain family member F)
- YAP1 (Yes1 associated transcriptional regulator)
- BCHE (butyrylcholinesterase)
- HSP90AA1 (heat shock protein 90 alpha family class A member 1)
- ZSWIM6 (zinc finger SWIM-type containing 6)
- TFPI (tissue factor pathway inhibitor)
- EDARADD (EDAR associated via death domain)
- ANKRD17 (ankyrin repeat domain 17)
- RASAL2 (RAS protein activator like 2)
- PFN1 (profilin 1)
- EHBP1 (EH domain binding protein 1)
- TUBA1B (tubulin alpha 1b)
- ADIPOR2 (adiponectin receptor 2)
- HMGA1 (high mobility group AT-hook 1)
- PITPNC1 (phosphatidylinositol transfer protein cytoplasmic 1)
- SLC38A2 (solute carrier family 38 member 2)
- SRGAP1 (SLIT-ROBO Rho GTPase activating protein 1)
- INTS6 (integrator complex subunit 6)
- RERE (arginine-glutamic acid dipeptide repeats)
- CUBN (cubilin)
- CMIP (c-Maf inducing protein)
- STARD4 (StAR related lipid transfer domain containing 4)
- LOC102724023 (glutamine amidotransferase class 1 domain containing 3B)
- SETX (senataxin)
- RTN4 (reticulon 4)
- GNB1 (G protein subunit beta 1)
- LOC112694756 (uncharaterized LOC112694756)
- DDX5 (DEAD-box helicase 5)
- NAV3 (neuron navigator 3)
- TMEM41B (transmembrane protein 41B)
- EIF4G3 (eukaryotic translation initiation factor 4 gamma 3)
- RAPGEF6 (Rap guanine nucleotide exchange factor 6)
- RCOR1 (REST corepressor 1)
- RHOA (ras homolog family member A)
- DLC1 (DLC1 Rho GTPase activating protein)
- CCND1 (cyclin D1)
- IPO7 (importin 7)
- NFAT5 (nuclear factor of activated T cells 5)
- ARIH1 (ariadne RBR E3 ubiquitin protein ligase 1)
- EEF2 (eukaryotic translation elongation factor 2)
- PMEPA1 (prostate transmembrane protein, androgen induced 1)
- AFF4 (ALF transcription elongation factor 4)
- TEAD1 (TEA domain transcription factor 1)
- KRR1 (KRR1 small subunit processome component)
- KCMF1 (potassium channel modulatory factor 1)
- USP34 (ubiquitin specific peptidase 34)
- CLDN1 (claudin 1)
- ZNF804A (zinc finger protein 804A)
- ASXL2 (ASXL transcriptional regulator 2)
- MSRB3 (methionine sulfoxide reductase B3)
- MYL12B (myosin light chain 12B)
- STAU1 (staufen double-stranded RNA binding protein 1)
- BRD4 (bromodomain containing 4)
- CRIM1 (cysteine rich transmembrane BMP regulator 1)
- SLC7A11 (solute carrier family 7 member 11)
- LRPPRC (leucine rich pentatricopeptide repeat containing)
- CSNK1A1 (casein kinase 1 alpha 1)
- WNK1 (WNK lysine deficient protein kinase 1)
- NABP1 (nucleic acid binding protein 1)
- GPHN (gephyrin)
- PHACTR4 (phosphatase and actin regulator 4)
- AGO2 (argonaute RISC catalytic component 2)
- DENND5A (DENN domain containing 5A)
- TEAD4 (TEA domain transcription factor 4)
- RRM2 (ribonucleotide reductase regulatory subunit M2)
- ITGB1 (integrin subunit beta 1)
- MTAP (methylthioadenosine phosphorylase)
- TM4SF1 (transmembrane 4 L six family member 1)
- MAP1B (microtubule associated protein 1B)
- DUSP6 (dual specificity phosphatase 6)
- SLC38A1 (solute carrier family 38 member 1)
- PABPC1 (poly(A) binding protein cytoplasmic 1)
- PRRC2A (proline rich coiled-coil 2A)
- AGO3 (argonaute RISC catalytic component 3)
- SIPA1L1 (signal induced proliferation associated 1 like 1)
- EIF4G1 (eukaryotic translation initiation factor 4 gamma 1)
- PSMD14 (proteasome 26S subunit, non-ATPase 14)
- ANKRD28 (ankyrin repeat domain 28)
- TSC22D2 (TSC22 domain family member 2)

Gene list: olaparib_A-427
olaparib perturbation in A-427 cell line (Tahoe Therapeutics)
